# GSE184479_0_v_2_aim2_mouse

Organism: Mus musculus (genes given as human orthologs)
Source: Harmonizome dataset RummaGEO Gene Perturbation Signatures
Set type: gene perturbation
Association: gene-gene perturbation associations by differential expression of genes across RNA-seq samples from NCBI GEO
Measurement: gene expression by RNA-seq

wt cd4+ cells cultured treg conditions 2 days stimulated (2 days) wild type regulatory (treg) vs aim2 ko cd4+ cells cultured treg conditions 2 days stimulated (2 days) / regulatory (treg) (RummaGEO, )

Decreased expression (10):
- RAB4A (RAB4A, member RAS oncogene family)
- WDFY1 (WD repeat and FYVE domain containing 1)
- RAB3C (RAB3C, member RAS oncogene family)
- VWA3B (von Willebrand factor A domain containing 3B)
- ENAH (ENAH actin regulator)
- HS6ST2 (heparan sulfate 6-O-sulfotransferase 2)
- EFCAB7 (EF-hand calcium binding domain 7)
- AIM2 (absent in melanoma 2)
- NNT (nicotinamide nucleotide transhydrogenase)
- CADPS (calcium dependent secretion activator)

Study: GSE184479
Link: https://rummageo.com/term-search?q=GSE184479
